Gene list: CPC006 HCC515 24H-tgx-115-160.0
Species: Homo sapiens
Database: Enrichr library LINCS L1000 Chem Pert
Set type: genes differentially expressed after treatment with a drug or compound
Resource: https://clue.io/

Up-regulated or higher (46):
HIGD1B NRTN ASRGL1 MARS1 CCND2 C2CD5 NRF1 ITGA2 CCR1 PKP3 AP2S1 FRZB ALDH1L1 EI24 TRIM13 RNF34 PIGF CUL5 PPP1R14D PNP NPAS1 INVS KBTBD11 NPRL3 DTX2
LSM14A CDH3 KAZALD1 IGHM BTBD2 SDHAF3 ABI2 ATP8A1 HECA ALOX5AP IDUA DNMT3L TAF1A ACAN KLK3 MAPKBP1 DPYSL4 GBE1 STX1A ADAMTS8 CTAGE11P

Down-regulated or lower (61):
- ACTR5 (actin related protein 5)
- ADGRE3 (adhesion G protein-coupled receptor E3)
- AKT1 (AKT serine/threonine kinase 1)
- ALOX12 (arachidonate 12-lipoxygenase, 12S type)
- ALOX12B (arachidonate 12-lipoxygenase, 12R type)
- AMD1 (adenosylmethionine decarboxylase 1)
- AMH (anti-Mullerian hormone)
- ANO10 (anoctamin 10)
- ANXA5 (annexin A5)
- APP (amyloid beta precursor protein)
- AQP1 (aquaporin 1 (Colton blood group))
- ARL1 (ARF like GTPase 1)
- ASNS (asparagine synthetase (glutamine-hydrolyzing))
- ATP8B4 (ATPase phospholipid transporting 8B4 (putative))
- BCL6 (BCL6 transcription repressor)
- BZW1 (basic leucine zipper and W2 domains 1)
- C7 (complement C7)
- CADM4 (cell adhesion molecule 4)
- CD47 (CD47 molecule)
- CDC16 (cell division cycle 16)
- CDKL5 (cyclin dependent kinase like 5)
- CDKN2D (cyclin dependent kinase inhibitor 2D)
- CHD9 (chromodomain helicase DNA binding protein 9)
- CHRNA4 (cholinergic receptor nicotinic alpha 4 subunit)
- CIAO3 (cytosolic iron-sulfur assembly component 3)
- CNIH1 (cornichon family member 1)
- CNOT4 (CCR4-NOT transcription complex subunit 4)
- COL11A2 (collagen type XI alpha 2 chain)
- DAXX (death domain associated protein)
- DCAKD (dephospho-CoA kinase domain containing)
- DNAJC1 (DnaJ heat shock protein family (Hsp40) member C1)
- EED (embryonic ectoderm development)
- EIF4EBP1 (eukaryotic translation initiation factor 4E binding protein 1)
- FAM149A (family with sequence similarity 149 member A)
- FOLH1 (folate hydrolase 1)
- GABRG2 (gamma-aminobutyric acid type A receptor subunit gamma2)
- GAS7 (growth arrest specific 7)
- GPX7 (glutathione peroxidase 7)
- GUCY1A2 (guanylate cyclase 1 soluble subunit alpha 2)
- H2AC6 (H2A clustered histone 6)
- IARS2 (isoleucyl-tRNA synthetase 2, mitochondrial)
- IKBKE (inhibitor of nuclear factor kappa B kinase subunit epsilon)
- IL1B (interleukin 1 beta)
- INPP1 (inositol polyphosphate-1-phosphatase)
- KIF14 (kinesin family member 14)
- LDAH (lipid droplet associated hydrolase)
- MACF1 (microtubule actin crosslinking factor 1)
- MBTPS1 (membrane bound transcription factor peptidase, site 1)
- PLEKHH3 (pleckstrin homology, MyTH4 and FERM domain containing H3)
- PTPRC (protein tyrosine phosphatase receptor type C)
- RPL39L (ribosomal protein L39 like)
- SACK1E (scaffolding CK1 anchoring protein E)
- SH3BP5 (SH3 domain binding protein 5)
- STAT5B (signal transducer and activator of transcription 5B)
- STMN1 (stathmin 1)
- TIMM17B (translocase of inner mitochondrial membrane 17B)
- TIMM9 (translocase of inner mitochondrial membrane 9)
- TNIP1 (TNFAIP3 interacting protein 1)
- TRAM2 (translocation associated membrane protein 2)
- UBE3C (ubiquitin protein ligase E3C)
- WASF3 (WASP family member 3)
